Organism: Homo sapiens
Source: Harmonizome dataset DeepCoverMOA Drug Mechanisms of Action
Set type: drug perturbation
Association: gene-small molecule associations by differential expression of gene following small molecule perturbation
Measurement: protein expression by mass spectrometry

High expression (98):
GREB1, MYH8, FAN1, NABP2, CD82, ZFYVE9, RNF126, ZNF107, PAFAH1B2, PPP1R2, RPGR, GJC1, ETNK2, RPS21, JMJD4, IQCE, GINS2, FRS2, PAH, CFD, RIPK4, RGL2, CLTA, ZDHHC12, RASSF3,
FGF2, COA4, DTL, TESC, HRH1, INO80B, ACTBL2, CRPPA, LSM10, NOLC1, DNAAF2, TMEM9B, SF1, ZNF304, TMSB10, NUDT16, RNF138, UBE2D3, PTPN18, CYB5A, DGKH, ZNF14, BICRAL, TLE5, SLC35C1,
ZNF584, ALG8, ENOX2, IRF2BP2, BBS9, RBM3, ZNF316, HNRNPA1, NDUFAF6, TLL2, XTBD1, ZNF267, SLC29A2, IPMK, ZBTB6, RALGAPA1, CEP70, MRPL50, SPATA2, PABPC1, POLR2K, MAT1A, PDP2, MAGEA12, HNRNPA0,
HYPK, CDC26, GABPB2, ZNF600, IFT43, ALKBH5, TNNC2, ZDHHC23, SS18L1, MSANTD4, NFU1, MAST4, KLHL2, DEF8, HBA1, GSKIP, RSAD1, AKT1S1, METAP1D, GRK5, KLF10, GPN3, PDGFC

Low expression (100):
CELSR3, POF1B, TAF1B, PDRG1, PIP, CLCN3, ABCC9, S100PBP, ZNF324, COL6A6, FRMPD1, ABCB4, KMT2B, TNKS2, ZXDB, CAB39L, ADCY10, COL7A1, PPP1R15A, MYO1G, LRP12, ATXN7L1, ZNF91, MYPOP, ACIN1,
TM7SF3, MAP3K1, LRFN3, PRICKLE3, PLEKHA6, TRAF5, TRABD, AZGP1, MIIP, FSTL1, PDGFA, TMC6, DCHS1, ZNF2, UFC1, SLC49A4, RCE1, SIPA1L2, TDRD9, SPIRE2, CEP112, BPTF, PTPRB, SLC71A2, ZNF275,
RPP25, ECM1, ZNF525, PAQR4, BBS1, OLFM2, TMEM219, MYL3, TPM4, MYO18B, BAG1, PXN, COL13A1, CDKN1B, CAPZB, TNFAIP3, TMEM87B, PGK2, DTNA, DOP1A, TPGS2, ZNF587, GGT2P, CAV2, SAV1,
ZNF551, PHLDB3, ADAMTS14, YAF2, ENO1, RAB40C, ANO8, FAM135B, PIM3, NFE2L2, TMEM51, ABCD4, SLC25A23, ZNF480, PTK6, ABRACL, HFE, CTSL, MCFD2, FER1L5, STK16, SDR16C5, ARSG, NLRC3, CEBPZOS

Gene list: Sumatriptan
A sulfonamide that consists of N,N-dimethyltryptamine bearing an additional (N-methylsulfamoyl)methyl substituent at position 5. Selective agonist for a vascular 5-HT1 receptor subtype (probably a member of the 5-HT1D family). (Chemical Entities of Biological Interest Ontology, CHEBI_10650)
Link: https://pubchem.ncbi.nlm.nih.gov/compound/5358
